CCDC82
Homo sapiens, Harmonizome dataset CM4AI KOLF21J CRISPRi Gene Perturbation Atlas

coiled-coil domain containing 82.  (NCBI Entrez Gene Database, 79780)

Set type: gene perturbation
Association: gene-gene perturbation associations by differential expression of gene A following perturbation of gene B
Measurement: gene expression by RNA-seq

Increased expression (246):
PCDHGB3, KISS1, TEKT2, MS4A15, NOTUM, SCG2, SLC26A1, CBY2, CCR9, AQP3, HEPN1, BSND, TDRD6, TAFA3, GAGE10, KCNK4, PITX2, OTP, PCDHA6, FOXD1, C3orf80, SLC36A2, LOC390937, C20orf204, PRKAG3,
NDP, PAX7, PTGFR, LGALS2, LRG1, TRAT1, SPX, ANKRD34A, CLEC6A, NEU4, HMX3, KL, SSTR5, GPR26, S100A1, MAGED4, ADRB1, HMX1, SPATA25, GCSAM, FSCN2, TDRD9, CIB4, MUC22, ABCG5,
UGT2B7, SFTPB, ACSL6, BFSP2, TMPRSS6, PAX9, PDE7B, TKTL1, C1orf162, TACSTD2, SIX3, CFHR3, SLC22A11, ARHGDIB, SCRT2, LRIT3, PVRIG, RS1, ULBP1, SLFN14, CBLN3, PTPRC, IL31RA, NXPE4, INHBB,
DMBX1, GJB5, CDKN2B, TMEM191B, UMOD, PEAR1, BTLA, UGT1A1, GPR132, TRIM10, TNFRSF6B, NANOS3, PGA3, SDR9C7, TPTE, MYO7B, SELPLG, EDAR, AIPL1, CHST5, H2AP, KLHL41, BPIFB4, WFDC1, GOLGA6L24,
GSTT4, CBX8, COX6A2, VXN, AMIGO1, HS3ST6, CABP5, FNDC1, NEUROG1, AKR1B10, ARHGAP20, CCDC190, DYDC1, APBB1IP, TEX13C, CTXND1, GNG5B, H4C15, TMDD1, RIIAD1, GCNT3, NLRP14, CRTAM, FLRT3, CTSS,
VWA7, SEC14L3, MEIOSIN, SAMD9, CIBAR2, ARL13A, SLC17A8, NT5DC4, DES, MATCAP2, C1QTNF9B, PNLIPRP3, ZNF648, FOXG1, CLDN16, ANXA8, PPP1R3A, ZPLD1, MCHR2, ASCL2, ANKRD30B, TDO2, LOC102724877, CRYAA, OR2T2,
RD3, SPEM1, CD33, PITX3, CCNO, RTN4RL1, GUCY1A1, HTD2, NUTM2B, ZMYND15, ONECUT3, ANGPTL8, USP17L2, PLEKHS1, KRT16, CEACAM20, SLC51B, GBP6, GPBAR1, TOPAZ1, TTC39A, SPACDR, BRINP3, RASSF6, CDKL5,
SNURF, TM2D3, CRELD1, HEBP2, RASSF7, TMED3, RAB3C, CRYAB, SKIC8, KNL1, TNFSF11, RILP, PSTK, S100Z, LDB3, CABCOCO1, TMEM116, HLA-A, UQCR11, COLEC12, MTA2, MLLT6, SLITRK3, LETM2, PADI3,
GAB1, ALG5, ZNF649, C1GALT1C1, MAML3, CERS6, GORAB, IRAG1, RHEBL1, H3C12, ZAN, GBA3, HPCAL4, UPK3B, TMED6, TMEM134, SLC25A20, SFMBT2, PLAC8, ZNF597, OLA1, ZC4H2, ZNF875, G6PD, CYP2B6,
FHIP1A, SERP1, TTC21A, PLXNB1, CLDN3, ZNF280B, LPAR2, SETD7, EBI3, ARHGEF10L, DKC1, CITED4, EGFL6, GPALPP1, ATP5F1C, PUS7, SORBS2, MDGA2, SLC44A2, ZNF483, NFE2L3

Decreased expression (100):
CDK15 CPNE5 EIF3CL CHAD TFEC PRDM16 COL11A2 FRK NPPA C9orf43 BMP3 VPS37D ATP1A4 TMPRSS11D MS4A6E CCDC13 DKK2 PCDHB13 LGSN AVP LTB TERB1 MEIS1 SERPINB4 SEL1L2
TMEM31 AMH CRACDL UTS2B P2RX2 GPRASP3 RELCH PSPH DNAJC5G DPYS CXCL1 GSTT2B PCDHGA12 LCAT CBR3 DNAH5 TRUB2 SPICE1 TAF1A AJUBA PTCH1 LTBP4 SRF TENM4 RDH10
CDCP1 ZNF358 INHBE KLF9 RBM4 MYH15 ELOVL2 DUSP16 KCNT2 FGF22 ZBTB32 CCDC82 CNST ZNF670 FAM241A SPECC1 SYPL2 RASL10A OTX1 SYCP3 C1QTNF12 SNTG1 KCNQ3 TSKU CLNS1A
PCDH17 NAGLU ZYG11B CTHRC1 TCF4 DIAPH2 SLC45A4 FBXL16 SLC12A5 GNRH1 FNDC11 SCN4B POLR2J3 JAG2 GIGYF2 BRD7 BMF FKBPL ENTPD2 C2orf15 C6orf47 PRAG1 PITPNA XRRA1 ATM
